# NVP-TNKS656 (tankyrase inhibitor) 71227201 human GSE55624 sample 3247

Organism: Homo sapiens
Source: Enrichr library Drug Perturbations from GEO
Set type: genes differentially expressed after treatment with a drug or compound
Resource: http://www.ncbi.nlm.nih.gov/geo/

Up-regulated or higher (307):
ACTB, ACTG1, ADORA2B, AEN, AFAP1L2, AGO2, AKAP12, AMD1, AMMECR1L, ANXA2P2, AP3S1, ARF6, ARGLU1, ARHGAP29, ASAP2, ATG12, ATP1B1, ATP2B4, AXL, B3GNT5, BAZ1A, BCAR3, BHLHE40, BIRC2, BIRC3,
BRD9, BRIX1, BZW2, C3orf52, CAPNS1, CCN1, CD83, CDCA4, CDCP1, CDKN1A, CDV3, CHSY1, CLDN7, CNBP, CNN2, CORO1C, CSF2, CSRP1, CTPS1, CXCL1, CXCL16, CXCL8, DCBLD2, DCLK1, DDX21,
DDX5, DKC1, DKK1, DNMBP, DNTTIP1, DNTTIP2, DPYSL2, DUSP5, DUSP6, EGR1, EGR3, EHD1, EIF2S1, EIF3J, EIF5A2, EIF6, ELL2, EMP1, ENC1, EPHA2, EPHA4, EREG, ERRFI1, ETF1, ETS1,
F2RL1, F3, FAM107B, FAM241A, FAT1, FHL2, FJX1, FOSL1, FUT4, GADD45A, GCH1, GJB2, GJB3, GNL3, GPRC5A, H3-3B, HIF1A, HOXB2, HPCAL1, HSPA8, ICAM1, IER2, IER3, IFNGR2, IFRD1,
IL23A, ITGA2, ITGA6, JAG1, JUN, KCTD11, KDM6B, KLF10, KLF6, KLHL21, KPNA4, KRT19, KRT23, KRTAP2-3, LAMC2, LENG8, LIF, LIMS1, LINC00973, LINC01119, LOC100505584, LOC100505937, LOC100507507, LOC100509558, LOC284023,
LRRC8A, LUZP6, MAFF, MAFK, MAK16, MALAT1, MALL, MAP2K3, MARS2, MAT2A, MCL1, MICAL2, MIR1244-3, MIR21, MIR22HG, MSANTD3, MT-CO2, MT-ND2, MT1E, MT1F, MT1G, MT1H, MT1HL1, MT1X, MT2A,
MYADM, MYC, MYH9, NAA20, NAA50, NAMPT, NDRG1, NET1, NFATC2, NFKBIA, NIFK, NIP7, NMD3, NME7, NOCT, NOG, NOP58, NRAS, NSUN2, NUAK2, NUDT19, ODC1, OXTR, PARD6B, PAX8-AS1,
PDGFA, PDLIM4, PFKFB3, PHLDA1, PHLDA2, PHLDB2, PIM3, PLAT, PLAU, PLAUR, PLD6, PLEK2, PMAIP1, PMEPA1, POLR1G, PPIF, PPP1R15B, PPTC7, PRDM1, PRNP, PRR20A, PTP4A1, PURB, RAPH1, RARS1,
RBM12, RCC2, RGPD8, RIPK4, RNF19A, RPL21, RPL23A, RPL26, RPL34, RPL39, RPL41, RPL9, RPS18, RPS25, RRS1, RTN4, S100A16, S100A2, SACS, SBDS, SCML1, SDC4, SERPINB1, SERPINB9, SERPINE1,
SERTAD2, SFN, SGK1, SGMS2, SH2B3, SH3PXD2A-AS1, SLC12A2, SLC16A6, SLC20A1, SLC25A32, SLC30A1, SLC35F2, SLC35G2, SMAD3, SMAGP, SMIM15, SMURF2, SNHG1, SNHG15, SNX9, SOCS2, SOWAHC, SOX9, SPAG1, SPRY4,
SPRY4-IT1, SRSF2, SRSF6, SRSF7, STARD4, TACSTD2, TGFB1I1, TGFBR2, THBS1, TIFA, TINAGL1, TM4SF1, TMSB4X, TMT1B, TNFAIP2, TNFAIP3, TNFRSF10A, TNFRSF12A, TNFRSF1B, TNFRSF21, TNIP1, TNS4, TRBC2, TRIM16, TRIM47,
TUBA1C, TUBB, TUBB2B, TUBB4B, TUBB6, TXNRD1, UAP1, UBE2C, UGDH, ULBP2, USP12, UXS1, VCL, WDR3, WDR43, WFDC3, WNT5A, WNT9A, WWTR1, YWHAG, YWHAZ, ZBTB2, ZBTB38, ZC3H12C, ZC3HAV1L,
ZFP36L1, ZNF280C, ZNF468, ZNF674-AS1, ZNF697, ZNHIT6, ZYX

Down-regulated or lower (293):
AARS1 ABHD10 ABHD6 ACAT2 ACTN4 ADI1 ANKMY2 ANXA6 APCDD1 APP ARG2 ARHGEF18 ARL6IP5 ARMCX6 ATP5MK ATP6V0E2 ATP6V1B2 AURKA BAMBI BBS10 BIRC5 BMP4 BMP7 BUB1B C10orf95-AS1
C16orf54 C1orf198 C2CD5 CAMLG CBX1 CCNA2 CCNG1 CCNG2 CDC25B CDC42EP3 CDC7 CDCA3 CDCA7L CDKN1B CDKN3 CEMIP2 CENPA CEP57 CIAO2A CKAP2L CLDN11 CLDN12 COA5 COMMD8 COX5B
COX7A2L CPSF3 CTDSP1 CTDSP2 CTDSPL CTR9 DAD1 DAG1 DANCR DDIT4 DEPDC1B DEPDC7 DERA DHRS3 DLGAP5 DNAJB6 DPAGT1 DSN1 ECHS1 EDAR EEIG2 EHHADH ELF1 EPC2 ERP29
ERVMER34-1 ESRP1 ETV5 EVA1C EXOSC8 FAM169A FAM217B FAM220A FANCE FANCL FBXO33 FOXM1 FOXN3 FOXQ1 FTO FZD7 GABARAP GARRE1 GLCE GLI3 GMCL1 GMNN GNPDA1 GOLPH3L GOT2
GPX8 H1-0 H1-10 H2BC6 HADHB HEG1 HERPUD1 HMGB2 HMMR HOTAIR HOXA1 HOXA10 HOXA7 HOXA9 HOXB7 HOXC10 HOXC6 HPS5 HSD17B11 HSDL1 ID2 IFITM2 IFITM3 IGFBP6 IK
INAFM2 INSIG1 IRF2BPL IRS2 JTB KAT7 KBTBD6 KCNJ5 KDM3B KDM7A-DT KHDC4 KIF11 KIF18B KIF20A KIF4A KIZ KLHL7 KMT2E LAMTOR4 LOC100130468 LOC100506828 LOC158960 LOC728903 LOC93622 LPCAT1
LRP11 LTA4H MARCKS MAT2B MBOAT1 MCUB MED21 MID1IP1 MIR1915HG MKRN1 MRFAP1L1 MRPL40 MRPL45 MRPL49 MRPS18B MRPS27 MRPS6 MSRB1 MSX1 MT-ND3 MTMR4 MTRES1 MXI1 NARS1 NCAPD2
NCAPG NDC80 NDUFB5 NDUFS3 NDUFS5 NEIL3 NELL2 NIF3L1 NIPSNAP2 NLK NMNAT3 NR1D2 NUAK1 NUP37 NUSAP1 OARD1 OIP5-AS1 ORAI3 OTUD1 OXR1 PAN3 PANK1 PARP4 PAX6 PCMTD1
PCYOX1 PDCL PDE4D PHB2 PHGDH PIK3C2B PIM1 PKIG PLS3 PODXL PPCS PPIL3 PPT1 PRAG1 PRIM1 PSAT1 PSPH QARS RABGAP1 RAD21 RASL11B RBBP7 RBM20 RBM23 RETREG2
RETREG3 RFC4 RGCC RHOT1 RMI2 RNASEK RNF13 RNF20 RNF220 RPLP0P6 RRM2B SAC3D1 SACM1L SCRN1 SDHA SEPHS2 SERINC5 SHISA5 SHLD2 SHMT2 SHROOM3 SKA3 SKIDA1 SLC25A46 SLC38A2
SLC39A10 SLC7A7 SLC9A6 SMARCD2 SP5 SPCS1 SPOP STARD7 SUMF2 SWI5 SYNE3 TBC1D4 TDP2 THYN1 TIPARP TMEM101 TMEM126A TMEM139 TMEM230 TMEM45B TMEM60 TNS3 TOP2A TPX2 TRAPPC1
TRIB2 TRIM68 TRMT1L TTK TXNDC12 TXNIP UBAC2 UBAP1 UBQLN2 UFC1 UGT1A10 UHRF2 VLDLR WASHC2A WBP1L ZBTB4 ZNF322 ZNRF3

Study: GSE55624
